Gallic acid_SW 900
Homo sapiens, Harmonizome dataset Tahoe Therapeutics Tahoe 100M Perturbation Atlas

Gallic acid perturbation in SW 900 cell line (Tahoe Therapeutics)

Set type: drug perturbation
Association: gene-drug perturbation associations by differential expression of gene following drug perturbation
Measurement: gene expression by RNA-seq

Increased expression (100):
- ASPH (aspartate beta-hydroxylase)
- FN1 (fibronectin 1)
- ITGA2 (integrin subunit alpha 2)
- NRP1 (neuropilin 1)
- DCBLD2 (discoidin, CUB and LCCL domain containing 2)
- MYH9 (myosin heavy chain 9)
- AHNAK (AHNAK nucleoprotein)
- AHR (aryl hydrocarbon receptor)
- APLP2 (amyloid beta precursor like protein 2)
- CDH11 (cadherin 11)
- HSP90AA1 (heat shock protein 90 alpha family class A member 1)
- SEPTIN9 (septin 9)
- GPCPD1 (glycerophosphocholine phosphodiesterase 1)
- CAB39 (calcium binding protein 39)
- HNRNPU (heterogeneous nuclear ribonucleoprotein U)
- MCTP2 (multiple C2 and transmembrane domain containing 2)
- LAMC1 (laminin subunit gamma 1)
- CTNNB1 (catenin beta 1)
- APP (amyloid beta precursor protein)
- CRIM1 (cysteine rich transmembrane BMP regulator 1)
- HSPA8 (heat shock protein family A (Hsp70) member 8)
- NRIP1 (nuclear receptor interacting protein 1)
- TMEM156 (transmembrane protein 156)
- HIF1A (hypoxia inducible factor 1 subunit alpha)
- ANKRD28 (ankyrin repeat domain 28)
- ENO1 (enolase 1)
- PPFIBP1 (PPFIB scaffold protein 1)
- GLIS3 (GLIS family zinc finger 3)
- DST (dystonin)
- NPM1 (nucleophosmin 1)
- RBMS1 (RNA binding motif single stranded interacting protein 1)
- PTK2 (protein tyrosine kinase 2)
- SMAD3 (SMAD family member 3)
- PCBP2 (poly(rC) binding protein 2)
- IL6ST (interleukin 6 cytokine family signal transducer)
- OSMR (oncostatin M receptor)
- WWTR1 (WW domain containing transcription regulator 1)
- EPS8 (EGFR pathway substrate 8, signaling adaptor)
- ELL2 (elongation factor for RNA polymerase II 2)
- BNIP3 (BCL2 interacting protein 3)
- VCAN (versican)
- UBR5 (ubiquitin protein ligase E3 component n-recognin 5)
- YAP1 (Yes1 associated transcriptional regulator)
- IFI44L (interferon induced protein 44 like)
- UBR4 (ubiquitin protein ligase E3 component n-recognin 4)
- ACTR3 (actin related protein 3)
- TPM3 (tropomyosin 3)
- ATP2B4 (ATPase plasma membrane Ca2+ transporting 4)
- PDE4D (phosphodiesterase 4D)
- RUNX2 (RUNX family transcription factor 2)
- SPRED1 (sprouty related EVH1 domain containing 1)
- MCL1 (MCL1 apoptosis regulator, BCL2 family member)
- UBE2E3 (ubiquitin conjugating enzyme E2 E3)
- ANKRD17 (ankyrin repeat domain 17)
- NPAS2 (neuronal PAS domain protein 2)
- ITGAV (integrin subunit alpha V)
- GAPDH (glyceraldehyde-3-phosphate dehydrogenase)
- RNF145 (ring finger protein 145)
- TXNIP (thioredoxin interacting protein)
- ANXA2 (annexin A2)
- RNF213 (ring finger protein 213)
- HSP90AB1 (heat shock protein 90 alpha family class B member 1)
- LTBP1 (latent transforming growth factor beta binding protein 1)
- BICD1 (BICD cargo adaptor 1)
- ADAR (adenosine deaminase RNA specific)
- MACF1 (microtubule actin crosslinking factor 1)
- BZW1 (basic leucine zipper and W2 domains 1)
- RANBP2 (RAN binding protein 2)
- LIFR (LIF receptor subunit alpha)
- FHL2 (four and a half LIM domains 2)
- DNAJB1 (DnaJ heat shock protein family (Hsp40) member B1)
- ZEB1 (zinc finger E-box binding homeobox 1)
- CANX (calnexin)
- SFTPA2 (surfactant protein A2)
- TGFBR2 (transforming growth factor beta receptor 2)
- PARP14 (poly(ADP-ribose) polymerase family member 14)
- TTC28 (tetratricopeptide repeat domain 28)
- NTN4 (netrin 4)
- PRKAR1A (protein kinase cAMP-dependent type I regulatory subunit alpha)
- MYL6 (myosin light chain 6)
- B4GALT5 (beta-1,4-galactosyltransferase 5)
- TLN1 (talin 1)
- RDH10 (retinol dehydrogenase 10)
- ETNK1 (ethanolamine kinase 1)
- PHLDA1 (pleckstrin homology like domain family A member 1)
- CALR (calreticulin)
- TOP1 (DNA topoisomerase I)
- ITGA3 (integrin subunit alpha 3)
- N4BP2L2 (NEDD4 binding protein 2 like 2)
- RPS3 (ribosomal protein S3)
- NFE2L1 (NFE2 like bZIP transcription factor 1)
- UBE2D3 (ubiquitin conjugating enzyme E2 D3)
- TANC2 (tetratricopeptide repeat, ankyrin repeat and coiled-coil containing 2)
- SH3BP4 (SH3 domain binding protein 4)
- SMURF2 (SMAD specific E3 ubiquitin protein ligase 2)
- AHNAK2 (AHNAK nucleoprotein 2)
- ENO2 (enolase 2)
- EREG (epiregulin)
- FAT1 (FAT atypical cadherin 1)
- SVIL (supervillin)

Decreased expression (100):
- CYP1B1 (cytochrome P450 family 1 subfamily B member 1)
- NDRG1 (N-myc downstream regulated 1)
- NRG1 (neuregulin 1)
- PTGS2 (prostaglandin-endoperoxide synthase 2)
- SQSTM1 (sequestosome 1)
- GBE1 (1,4-alpha-glucan branching enzyme 1)
- TMSB10 (thymosin beta 10)
- STC2 (stanniocalcin 2)
- ZFP36L1 (ZFP36 like 1 zinc finger CCCH-type)
- HSP90B1 (heat shock protein 90 beta family member 1)
- SOX4 (SRY-box transcription factor 4)
- LOC102724023 (glutamine amidotransferase class 1 domain containing 3B)
- CXCL8 (C-X-C motif chemokine ligand 8)
- MRPS6 (mitochondrial ribosomal protein S6)
- IFI27 (interferon alpha inducible protein 27)
- FTL (ferritin light chain)
- RBPJ (recombination signal binding protein for immunoglobulin kappa J region)
- S100A6 (S100 calcium binding protein A6)
- ZSWIM6 (zinc finger SWIM-type containing 6)
- SLC5A3 (solute carrier family 5 member 3)
- ABL2 (ABL proto-oncogene 2, non-receptor tyrosine kinase)
- HLA-B (major histocompatibility complex, class I, B)
- MT2A (metallothionein 2A)
- TPT1 (tumor protein, translationally-controlled 1)
- SCD (stearoyl-CoA desaturase)
- EFNA5 (ephrin A5)
- HMGA2 (high mobility group AT-hook 2)
- NUCKS1 (nuclear casein kinase and cyclin dependent kinase substrate 1)
- HMGA1 (high mobility group AT-hook 1)
- SPDYA (speedy/RINGO cell cycle regulator family member A)
- ITGA1 (integrin subunit alpha 1)
- CTBP2 (C-terminal binding protein 2)
- RAI14 (retinoic acid induced 14)
- BASP1 (brain abundant membrane attached signal protein 1)
- LMNA (lamin A/C)
- IRF2BP2 (interferon regulatory factor 2 binding protein 2)
- TFPI2 (tissue factor pathway inhibitor 2)
- SYT1 (synaptotagmin 1)
- CADM1 (cell adhesion molecule 1)
- ATP1B1 (ATPase Na+/K+ transporting subunit beta 1)
- KDM5B (lysine demethylase 5B)
- ARID4B (AT-rich interaction domain 4B)
- HNRNPA2B1 (heterogeneous nuclear ribonucleoprotein A2/B1)
- GRB10 (growth factor receptor bound protein 10)
- WSB1 (WD repeat and SOCS box containing 1)
- SPAG9 (sperm associated antigen 9)
- IGFBP3 (insulin like growth factor binding protein 3)
- ESYT2 (extended synaptotagmin 2)
- SLC25A37 (solute carrier family 25 member 37)
- SERPINE2 (serpin family E member 2)
- RABGEF1 (RAB guanine nucleotide exchange factor 1)
- GNAS (GNAS complex locus)
- TMSB4X (thymosin beta 4 X-linked)
- CALU (calumenin)
- B2M (beta-2-microglobulin)
- AHRR (aryl hydrocarbon receptor repressor)
- PAG1 (phosphoprotein membrane anchor with glycosphingolipid microdomains 1)
- TRIO (trio Rho guanine nucleotide exchange factor)
- TM4SF1 (transmembrane 4 L six family member 1)
- JUN (Jun proto-oncogene, AP-1 transcription factor subunit)
- KCNMA1 (potassium calcium-activated channel subfamily M alpha 1)
- ATN1 (atrophin 1)
- RPL35A (ribosomal protein L35a)
- RTN4 (reticulon 4)
- HLA-A (major histocompatibility complex, class I, A)
- TRA2A (transformer 2 alpha homolog)
- PALLD (palladin, cytoskeletal associated protein)
- RSF1 (remodeling and spacing factor 1)
- TBC1D8 (TBC1 domain family member 8)
- CTSD (cathepsin D)
- EIF2AK3 (eukaryotic translation initiation factor 2 alpha kinase 3)
- TNS3 (tensin 3)
- MON2 (MON2 regulator of endosome-to-Golgi trafficking)
- IER3 (immediate early response 3)
- FOSB (FosB proto-oncogene, AP-1 transcription factor subunit)
- TMEM263 (transmembrane protein 263)
- PTMA (prothymosin alpha)
- TNRC6C (trinucleotide repeat containing adaptor 6C)
- VCL (vinculin)
- BLZF1 (basic leucine zipper nuclear factor 1)
- HNRNPC (heterogeneous nuclear ribonucleoprotein C)
- DUSP6 (dual specificity phosphatase 6)
- P4HB (prolyl 4-hydroxylase subunit beta)
- ZCCHC7 (zinc finger CCHC-type containing 7)
- RBM25 (RNA binding motif protein 25)
- GFPT1 (glutamine--fructose-6-phosphate transaminase 1)
- EGR1 (early growth response 1)
- TMEM165 (transmembrane protein 165)
- SOX5 (SRY-box transcription factor 5)
- RAB7A (RAB7A, member RAS oncogene family)
- FNIP1 (folliculin interacting protein 1)
- CPEB4 (cytoplasmic polyadenylation element binding protein 4)
- RPS21 (ribosomal protein S21)
- TAS2R14 (taste 2 receptor member 14)
- KLHL5 (kelch like family member 5)
- SHC3 (SHC adaptor protein 3)
- RPL9 (ribosomal protein L9)
- HILPDA (hypoxia inducible lipid droplet associated)
- BTG1 (BTG anti-proliferation factor 1)
- CALM2 (calmodulin 2)
